Gene set: Infantile neuronal ceroid lipofuscinosis C0268281 mouse GSE6678 sample 141
Species: Mus musculus
Database: Enrichr library Disease Perturbations from GEO
Study: GSE6678
Set type: genes differentially expressed in disease samples or models against controls
Resource: http://www.ncbi.nlm.nih.gov/geo/

Up-regulated or higher (338):
Abhd4, Acot13, Actb, Aldh1a1, Anxa5, Apoe, Appl2, Aqp4, Asah1, Asns, Atf4, Atp1b2, Atp1b3, Atp5pf, Atp6ap1, AW549877, B2m, Bcan, Bex1, Bex2, Bhlhe40, Bsg, Bzw1, C1qa, C1qb,
C1qc, C4b, C78339, Ca2, Ca8, Cadm4, Capza2, Cbx3, Ccl21a, Cct2, Cct7, Cd52, Cd68, Cd81, Cd9, Cdc42, Chgb, Ckb, Clec7a, Clic4, Clk1, Cltc, Clu, Cnbp, Cnn3,
Cpe, Cryab, Cspg5, Cst3, Cstb, Ctsb, Ctsd, Ctsl, Ctss, Ctsz, Cxcl10, Dazap2, Dbi, Ddx17, Dhrs1, Dnaja1, Dpysl2, Dusp1, Dusp14, Dynll2, Dynlt3, Eef1a1, Eef2, Egr1, Eif1,
Eif3e, Eif3f, Elmod1, Eloc, Elovl5, Enpp5, Entpd4, Extl2, Fabp5, Fabp7, Fcer1g, Fcrl2, Fos, Ftl1, Fxyd1, Gaa, Gabarap, Gabarapl1, Gabra6, Gbp10, Gcsh, Gdi2, Gfap, Gja1, Gltp,
Gm10268, Gm10269, Gm10709, Gm12191, Gm14419, Gm16409, GM19420, Gm19579, GM20253, Gm2192, Gm2710, Gm3150, Gm3373, GM3601, Gm3893, Gm5859, Gng5, Golga7, Gpam, Gprasp2, Grn, Gstp1, H2-D1, H2-K1, H2-T23,
H2az1, H2bc13, H2bc4, Hadhb, Hexa, Hexb, Hint1, Hmgb1, Hmgcs1, Hmgn1, Hnrnpa0, Hnrnpa3, Hnrnpk, Hnrnpu, Hopx, Hprt1, Hsd17b12, Hspa8, Hspd1, Hspe1, Ifi27, Ifi27l2a, Ifit1, Ifit3, Ifitm3,
Igfbp5, Irgm1, Itih3, Itm2a, Itm2b, Itm2c, Lamp1, Lamp2, Lap3, Laptm4a, Laptm4b, Ldhb, Lgals1, Lgals3bp, Lgmn, LOC100044627, LOC100045866, LOC100048552, LOC100503721, LOC100504949, LOC630855, Lxn, Ly6a, Ly6c1, Ly6e,
Ly86, Fez1, Maged1, Map1lc3a, Map1lc3b, Mcl1, Mcts1, Mdk, Mff, Mlc1, Morf4l1, Morf4l2, Mpeg1, Nap1l2, Nap1l5, Nars1, Ndn, Ndufs2, Nefh, Nefl, Neurod1, Noct, Arc, Npc2, Npm1,
Nr4a1, Nrep, Ntsr2, Nudt3, Oasl2, Oat, Oaz1, Ociad1, Oxct1, Pcbp1, Pcna, Pdpn, Pfn1, Pgrmc1, Phyhipl, Pkp4, Plekhb1, Pllp, Plpp3, Pltp, Pnp, Ppib, Pqbp1, Prdx1, Prdx6,
Cap1, Psma2, Psmb4, Psme1, Ptgds, Ptges3, Ptma, Ptn, Pmp22, Qdpr, Rac1, Rbm3, Rhoq, Rida, Rnaset2b, Rpl10a, Rpl12, Rpl13, Rpl14, Rpl14-ps1, Rpl17-ps10, Rpl17-ps9, Rpl18a, Rpl19, Rpl21,
Rpl23, Rpl24, Rpl26, Rpl27, Rpl28, Rpl3, Rpl32, Rpl34, Rpl35, Rpl36a, Rpl39, Rpl4, Rpl5, Rpl6, Rpl7, Rpl7a, Rpl8, Rplp0, Rplp2, Rps10, Rps11, Rps16-ps2, Rps23, Rps26, Rps27a,
Rps28, Rps3a1, Rps4x, Rps6-ps4, Rps7, Rps9, Rraga, Rsrp1, Rtraf, S100a1, S100a13, S100a16, S100a6, S100b, Sars1, Sat1, Scg3, Scrg1, Sec11c, Selenok, Serpina3n, Serpine2, Set, Sh3bgrl, Skp1,
Slc3a2, Snx3, Sparcl1, Spata31f1b, Sqstm1, Srp72, Srsf3, Sybu, Syt11, Taf9-ps, Taldo1, Tceal1, Tceal8, Tceal9, Thy1, Tmem130, Tmem176b, Tpp1, Tpt1, Trappc3, Trf, Trim44, Tspyl4, Tst, Ttc3,
Tubb2b, Tyrobp, Ubc, Ube2d3, Ube2e1, Uqcrb, Uqcrh, Vdac3, Vim, Vtn, Ywhaq, Zfas1, Zkscan3

Down-regulated or lower (262):
A230058F20Rik, Abca8a, Acot7, Adgrb2, ADSS, Aldoa, Ap1s1, Apba2, Apod, Arhgap21, Arpp21, Atl1, Atp1a3, Atp1b1, Atp2b1, Atp5f1b, Atp5me, Atp5mf, Atp5pd, Atp6v0c, Atp6v0e2, Atp6v1d, Atp6v1g2, Atxn7l3, B230337E12Rik,
Basp1, Bbln, BC031181, Bhlhe22, Bmerb1, Brk1, Hpca, Calm1, Caln1, Calr, Camk2a, Camk2b, Camk2n1, Camkv, Cdk17, Cep170b, Cfl1, Chchd10, Chchd2, Chn1, Chst1, Clip3, Clstn1, Cnih2, Cnr1,
Cox14, Cox4i1, Cox5b, Cox6a1, Cox6b1, Cox7a2, Cox8a, Cplx1, Cplx2, Ctxn1, Cyc1, Daam1, Dbp, Ddn, Dennd5a, Dnm1, Dstn, Dynlrb1, Eef1a2, Efhd2, Eid2, Eif5a, Enc1, Eno2, Epas1,
Erdr1x, Etnppl, Fam107a, Fbxw7, Fkbp1a, Frrs1l, G530011O06Rik, Gabra2, Gapdh, Gde1, Gjb6, Glul, Glyr1, Cycs, Gm10335, Gm13430, Gm16374, GM19558, Gm3579, Gm4076, Gm6788, Gm8225, Gng3, Gpr162, Gria3,
Gstm5, Hars1, Hbb-b1, Higd2a, Hpcal4, Hsp90aa1, Htra1, Hycc2, Ids, Kif1a, Klf9, Ldha, Lmo4, Ly6h, Lynx1, Mal, Map2k1, Marchf6, Mef2c, Mgp, Mid1, Mlf2, Mllt11, Mobp, Mpnd,
Mrfap1, Mt3, Nbea, Ncdn, Ndrg2, Ndrg4, Ndufa12, Ndufa13, Ndufa3, Ndufa8, Ndufab1, Ndufb5, Ndufb6, Ndufb9, Ndufc1, Ndufs5, Ndufv3, Nedd8, Nnt, Nptx1, Nptxr, Npy, Nrgn, Nrip3, Nrn1,
Nrsn1, Nsf, Nsmf, Ociad2, Ogfrl1, Olfm1, Olig1, Pde1b, Pde2a, Penk, Pfkm, Pgk1, Phactr3, Pkm, Ppia, Ppm1e, Ppp1cc, Ppp1r13b, Ppp1r1b, Ppt1, Prkcb, Prmt8, Prnp, Prps1, Psmb7,
Ptpn3, Rab2a, Rab3a, Rap1gap2, Rapgef2, Rcan2, Rgs7bp, Rheb, Rhob, Rian, Rims1, Cck, Rnf145, Rpl11, Rpl37a, Rpl38, Rpl9, Rps14, Rps15, Scg5, Selenop, Selenow, Septin5, Septin7, Serpini1,
Sez6l2, Sgk1, Slc17a7, Slc2a1, Slc35b1, Slc39a10, Smdt1, Smim13, Smim48, Snap25, Snap47, Snrpd2, Snx17, Sphkap, Sptan1, Sptbn2, Stmn3, Stmn4, Strn4, Stum, Sub1, Sult1a1, Sumo2, Sv2b, Syn1,
Syt1, Tbr1, Timm8b, Tma7, Tmem132a, Tmem178, Tmem50b, Tmsb10, Tomm6, Tpi1, Tppp3, Tsc22d3, Ttr, Tuba1a, Tuba1b, Tuba4a, Tubb2a, Tubb3, Tubb4a, Ubb-ps, Uba52, Uchl1, Uqcr11, Uqcrc2, Usp22,
Vamp2, Vbp1, Vip, Vxn, Wasf1, Wdfy1, Wfs1, Wipf3, Xist, Ywhae, Ywhah, Zbtb18
